# LJP006 BT20 24H-A443654-0.12

Organism: Homo sapiens
Source: Enrichr library LINCS L1000 Chem Pert
Set type: genes differentially expressed after treatment with a drug or compound
Resource: https://clue.io/

Up-regulated or higher (106):
- BTG3 (BTG anti-proliferation factor 3)
- ESR1 (estrogen receptor 1)
- H2BC12 (H2B clustered histone 12)
- KNG1 (kininogen 1)
- TRAF5 (TNF receptor associated factor 5)
- MACF1 (microtubule actin crosslinking factor 1)
- GLUL (glutamate-ammonia ligase)
- MAPT (microtubule associated protein tau)
- METTL17 (methyltransferase like 17)
- FGF9 (fibroblast growth factor 9)
- H1-2 (H1.2 linker histone, cluster member)
- CEACAM1 (CEA cell adhesion molecule 1)
- DIO1 (iodothyronine deiodinase 1)
- MMP7 (matrix metallopeptidase 7)
- MICB (MHC class I polypeptide-related sequence B)
- LUC7L3 (LUC7 like 3 pre-mRNA splicing factor)
- WT1 (WT1 transcription factor)
- TIMP3 (TIMP metallopeptidase inhibitor 3)
- CHGB (chromogranin B)
- TFF3 (trefoil factor 3)
- GATA3 (GATA binding protein 3)
- MT1G (metallothionein 1G)
- TMEM50A (transmembrane protein 50A)
- ITGAV (integrin subunit alpha V)
- SLC39A6 (solute carrier family 39 member 6)
- SOX4 (SRY-box transcription factor 4)
- SMAD7 (SMAD family member 7)
- BEX1 (brain expressed X-linked 1)
- SUPT4H1 (SPT4 homolog, DSIF elongation factor subunit)
- SELENOP (selenoprotein P)
- SLCO4A1 (solute carrier organic anion transporter family member 4A1)
- CD83 (CD83 molecule)
- LGALS8 (galectin 8)
- PARP2 (poly(ADP-ribose) polymerase 2)
- MT1HL1 (metallothionein 1H like 1)
- FOXO4 (forkhead box O4)
- LTF (lactotransferrin)
- SERPINB2 (serpin family B member 2)
- BBOX1 (gamma-butyrobetaine hydroxylase 1)
- NUP58 (nucleoporin 58)
- N4BP2L2 (NEDD4 binding protein 2 like 2)
- SCGB2A2 (secretoglobin family 2A member 2)
- EIF1AY (eukaryotic translation initiation factor 1A Y-linked)
- MT1M (metallothionein 1M)
- AZGP1 (alpha-2-glycoprotein 1, zinc-binding)
- SYBU (syntabulin)
- FASTKD5 (FASTK mitochondrial RNA regulator 5)
- CRYAB (crystallin alpha B)
- ALDOB (aldolase, fructose-bisphosphate B)
- ANKRD10 (ankyrin repeat domain 10)
- STK38L (serine/threonine kinase 38 like)
- LBH (LBH regulator of Wnt signaling pathway)
- DDX3Y (DEAD-box helicase 3 Y-linked)
- MAB21L1 (mab-21 like 1)
- IRS2 (insulin receptor substrate 2)
- EZH2 (enhancer of zeste 2 polycomb repressive complex 2 subunit)
- SAMD4A (sterile alpha motif domain containing 4A)
- MT1E (metallothionein 1E)
- POSTN (periostin)
- MS4A1 (membrane spanning 4-domains A1)
- RGCC (regulator of cell cycle)
- MKNK1 (MAPK interacting serine/threonine kinase 1)
- TNFRSF11B (TNF receptor superfamily member 11b)
- STAB1 (stabilin 1)
- ABCB1 (ATP binding cassette subfamily B member 1)
- CSRP2 (cysteine and glycine rich protein 2)
- MMP9 (matrix metallopeptidase 9)
- KCND3 (potassium voltage-gated channel subfamily D member 3)
- ST7 (suppression of tumorigenicity 7)
- ENO2 (enolase 2)
- P4HTM (prolyl 4-hydroxylase, transmembrane)
- RBPJ (recombination signal binding protein for immunoglobulin kappa J region)
- GPNMB (glycoprotein nmb)
- H2BC5 (H2B clustered histone 5)
- GNB5 (G protein subunit beta 5)
- H2BC12L (H2B clustered histone 12 like)
- ELF1 (E74 like ETS transcription factor 1)
- SLC46A3 (solute carrier family 46 member 3)
- CCDC28A (coiled-coil domain containing 28A)
- TSPAN13 (tetraspanin 13)
- SLC27A2 (solute carrier family 27 member 2)
- CD44 (CD44 molecule (IN blood group))
- IL17RB (interleukin 17 receptor B)
- BCL6 (BCL6 transcription repressor)
- SNRPB (small nuclear ribonucleoprotein polypeptides B and B1)
- RBP1 (retinol binding protein 1)
- MT1X (metallothionein 1X)
- RPS4Y1 (ribosomal protein S4 Y-linked 1)
- SLC35F2 (solute carrier family 35 member F2)
- SCGB1D2 (secretoglobin family 1D member 2)
- LDLR (low density lipoprotein receptor)
- MT1H (metallothionein 1H)
- GARRE1 (granule associated Rac and RHOG effector 1)
- ST3GAL6 (ST3 beta-galactoside alpha-2,3-sialyltransferase 6)
- MT1F (metallothionein 1F)
- KCNE4 (potassium voltage-gated channel subfamily E regulatory subunit 4)
- GLA (galactosidase alpha)
- PYGL (glycogen phosphorylase L)
- MAMLD1 (mastermind like domain containing 1)
- DNAJC12 (DnaJ heat shock protein family (Hsp40) member C12)
- ARPP19 (cAMP regulated phosphoprotein 19)
- PHACTR1 (phosphatase and actin regulator 1)
- CD59 (CD59 molecule (CD59 blood group))
- BCL11A (BCL11 transcription factor A)
- FOXO1 (forkhead box O1)
- ANKRD36B (ankyrin repeat domain 36B)

Down-regulated or lower (110):
ABCC4 ADSL AKAP12 ANXA6 BAMBI C6orf62 CALM1 CD14 CD52 CFD CFH CHST2 CIRBP CLIC3 COL14A1 COL1A2 COTL1 CYCS DBI DHCR24 DHRS2 DKK3 DLD EIF5A ELF3
ELOVL6 ERAP2 FBN1 FEZ1 FOLH1 GALE GALNT11 GNG11 GULP1 HMGN3 HMOX1 HOMER1 HSPB1 HSPB8 ID1 IDH2 IFRD2 IGFBP5 IGFBP6 JCHAIN KRT20 LAPTM4B LIMCH1 LRRC17 LRRC41
LTBP1 MAL MAP4K4 MAPK13 MDK MEAK7 MGP MPZL2 MYH11 MYOF NID2 NMI NPM1 NQO1 NR2F1 ODC1 PACSIN3 PAPSS2 PCCB PFKM PFKP PIK3C2B PIR PLBD1 PLN
PLPP1 PLSCR3 PPARG PPIB PPIC PPL PSCA PSIP1 REEP5 RGS1 RGS10 RNASET2 ROBO1 S100A7 S100A8 S100A9 S100P SH3BP5 SIM2 SLPI SOX9 SRGN STN1 SUCLG2 TARP
TCF21 TOX3 TPM1 TRIM14 TSPAN8 UBE2E3 UBE3C UQCRC2 WNT5A WSB2
